UBXN2A
Homo sapiens, CM4AI KOLF21J CRISPRi Gene Perturbation Atlas, Harmonizome

Up-regulated genes (233):
ABHD15 ADGRF1 AFP AJM1 ALOX15B ALX4 AMIGO1 AMN ANKRD2 ANKRD52 ANXA2R APLNR ATOH7 BAALC BCAS2 BHLHE40 BHLHE41 BTK C11orf98 C1QTNF8 C20orf204 CABS1 CAMKK1 CAPN11 CARD8
CCDC121 CCDC152 CCDC38 CCDC92 CD1C CDH2 CDHR5 CDK20 CDR2 CERS3 CFAP141 CGNL1 CH25H CHAD CHRD CHRM3 CHST3 CLCN4 CLCNKB CLDN9 CLRN1 COL19A1 CPNE1 CRIP1 CSAG3
CSPG4 CWH43 CXCL13 CXorf65 CYP2C19 DAZAP1 DBR1 DDC DEFB105A DHRS9 DNAJC22 DOC2B DOP1B DPRX ELF5 ELL EPB42 EXTL1 FABP1 FABP9 FAM167A FAM222A FAM240C FAM81B FAM86B2
FGF8 FOXA2 FTCDNL1 FZD1 GAD2 GATA1 GBP6 GDF6 GDF7 GH2 GK3 GLB1L GLRA3 GLT6D1 GOLGA8N GPRC5A GRAMD1C GREP1 GTF2A1L GTF2B GTPBP3 GUCY2F GYS2 H2BC17 H4C12
H4C14 HABP4 HES4 ICAM5 IFNE IL4I1 IL6R INCA1 ITGB3 JSRP1 KCNJ10 KIF12 KIF18A KLF1 KLF4 KLHL1 KLHL32 KRTAP4-9 LARGE2 LPA LSM10 LTB LY6K MAN1A1 MCFD2
MDM2 MMP12 MMP3 MRGPRX3 MRPL49 MST1 MYL3 NAGS NDRG1 NFYA NGFR NLRP1 NOBOX NPR3 NRGN NRSN1 NT5C1B OCSTAMP OPRL1 OR10A2 OR2A25 OR51M1 OR56B1 OTOF OVGP1
P2RX7 PADI3 PATE4 PBX2 PCDHB10 PCDHB9 PCDHGC4 PCMTD1 PCYT2 PDE6A PGBDF PGM5 PHOX2A PLAAT4 PMP2 PPEF2 PRDM6 PRPH PRRT1B PRSS51 PSKH2 PTH2 RASAL3 RGPD4 RHOJ
RLBP1 RNF17 RTN4RL1 RUNX3 SCGN SCN10A SDR16C5 SEPTIN12 SEZ6L SLC11A1 SLC22A1 SLC22A10 SLC23A3 SLC25A38 SLC38A3 SLC44A4 SLC4A10 SLC5A11 SLC7A4 SLCO1C1 SLPI SOD2 SPATA25 SPINK14 SPRING1
SPTA1 ST18 STAB1 SULT1C3 TASOR2 TEKT5 TEX22 TEX29 TICAM1 TMC8 TMEM121 TMEM272 TMPRSS15 TMPRSS5 TRIM74 TRPM5 TTBK1 TTLL3 TTN UBE2U UBQLNL WFDC8 XKR3 ZC3H10 ZIC4
ZNF174 ZNF223 ZNF264 ZNF37A ZNF534 ZNF703 ZNHIT6 ZSCAN20
